Organism: Homo sapiens
Source: Enrichr library LINCS L1000 Chem Pert
Set type: genes differentially expressed after treatment with a drug or compound
Resource: https://clue.io/

Up-regulated or higher (97):
ANKRD36B, ASPM, ATF3, AURKA, BCL3, BHLHE40, BIRC2, BIRC3, BTG2, C2CD2, CADM1, CD55, CDKN1A, CEACAM6, CEMIP2, CENPA, CENPE, CENPF, CGA, CIT, CKB, COBL, CREM, DDX21, DLGAP5,
DUSP1, DUSP4, EFNA1, EGR1, EGR2, EGR3, ELF3, ETS2, F2RL1, FOS, FOSB, GALNT3, GPM6B, GPRC5A, HBEGF, HMMR, HSPA2, ICAM1, IER2, IER3, IGFBP5, JUN, JUNB, JUND, KIF20A,
KLF6, LDLR, LGALS4, MAFF, MAP7, MCL1, MYC, NDNF, NEFL, NEFM, NEK2, NFKB1, NFKB2, NFKBIA, NR4A1, NR4A2, NR4A3, PDE4B, PER1, PFKFB3, PLK1, PRR15L, QPCT, RAB11FIP1, REL,
RELB, RGCC, RGS1, RGS16, RHOB, SGK1, SH3YL1, SIK1, SLC2A3, SPARC, TFF1, TGFBR3, TICAM1, TIPARP, TNFAIP3, TOP2A, TPX2, TSPAN8, XIST, YKT6, ZFP36, ZW10

Down-regulated or lower (52):
- CCL2 (C-C motif chemokine ligand 2)
- PI3 (peptidase inhibitor 3)
- PIK3R1 (phosphoinositide-3-kinase regulatory subunit 1)
- NRP1 (neuropilin 1)
- AKR1C1 (aldo-keto reductase family 1 member C1)
- PAPSS2 (3'-phosphoadenosine 5'-phosphosulfate synthase 2)
- CSTA (cystatin A)
- S100A7 (S100 calcium binding protein A7)
- KRT4 (keratin 4)
- LMO2 (LIM domain only 2)
- AKR1C2 (aldo-keto reductase family 1 member C2)
- LAMA4 (laminin subunit alpha 4)
- ACTN1 (actinin alpha 1)
- CCL8 (C-C motif chemokine ligand 8)
- TFAP2B (transcription factor AP-2 beta)
- MAP1B (microtubule associated protein 1B)
- DPYD (dihydropyrimidine dehydrogenase)
- S100A9 (S100 calcium binding protein A9)
- PODXL (podocalyxin like)
- FPGS (folylpolyglutamate synthase)
- PALMD (palmdelphin)
- PTGIS (prostaglandin I2 synthase)
- NT5E (5'-nucleotidase ecto)
- HMOX1 (heme oxygenase 1)
- HOXB6 (homeobox B6)
- GPX3 (glutathione peroxidase 3)
- PLAC8 (placenta associated 8)
- KRT13 (keratin 13)
- FOXC1 (forkhead box C1)
- CLU (clusterin)
- COL3A1 (collagen type III alpha 1 chain)
- ALDH1A3 (aldehyde dehydrogenase 1 family member A3)
- CAMK2N1 (calcium/calmodulin dependent protein kinase II inhibitor 1)
- SRPX (sushi repeat containing protein X-linked)
- ADIRF (adipogenesis regulatory factor)
- NR2F1 (nuclear receptor subfamily 2 group F member 1)
- DKK1 (dickkopf Wnt signaling pathway inhibitor 1)
- COL11A1 (collagen type XI alpha 1 chain)
- SULF1 (sulfatase 1)
- AKR1C3 (aldo-keto reductase family 1 member C3)
- NUAK1 (NUAK family kinase 1)
- ZMIZ1 (zinc finger MIZ-type containing 1)
- APOD (apolipoprotein D)
- ASPH (aspartate beta-hydroxylase)
- PLEKHF2 (pleckstrin homology and FYVE domain containing 2)
- SFN (stratifin)
- SLC16A3 (solute carrier family 16 member 3)
- CLGN (calmegin)
- FCER1A (Fc epsilon receptor Ia)
- PTN (pleiotrophin)
- FHL2 (four and a half LIM domains 2)
- COL1A2 (collagen type I alpha 2 chain)

Gene set: LJP005 SKBR3 3H-PF-477736-10
